formaldehyde 712 rat GSE7002 sample 3548
Rattus norvegicus, Enrichr library Drug Perturbations from GEO

Study: GSE7002
Set type: genes differentially expressed after treatment with a drug or compound
Resource: http://www.ncbi.nlm.nih.gov/geo/

Up-regulated or higher (247):
A2ml1, Aass, Abcg2, Acan, Acta2, Adgrl2, Adh7, Adhfe1, Adora2b, Akr1b15, Akr1c3, Akr7a3, Alas1, Aldh1a2, Aldh1l2, Alx1, Ambn, Amelx, Angptl4, Apod, Areg, Arg2, Nat8f3, Atp1a2, Atp2a3,
Atp6v0a4, Atrx, Azgp1, Bdh2, Bex4, Bgn, Bhlha15, Bhlhe40, Bhlhe41, Cabs1, Calb1, Camp, Ca6, Cck, Ccn2, Chia, Cldn1, Cldn10, Cldn11, Cnmd, Cntf, Col10a1, Col18a1, Col2a1, Col4a1,
Col4a2, Col6a2, Col6a3, Col8a1, Col9a3, Coq10b, Cox6b2, Cpxm1, Cry2, Cryab, Csn3, Ctrc, Ctsl, Cyp1b1, Cyp2e1, Cys1, Cytl1, Dbp, Defa5, Dhtkd1, Dmbt1, Dpys, Dusp10, Ednrb, Egf,
Eif4ebp1, Elf5, Emcn, Enpp2, Epx, Eva1c, F5, Fam180a, Fat4, Fkbp5, Fmod, Fndc1, Fosl1, Ftl1, Fzd1, Gclc, Gclm, Gdf10, Gnl3, Grem1, Hap1, Hmox1, Hpx, Igf1, Igfbp3,
Igfbp7, Igsf10, Il6, Il6r, Ing3, Inmt, Itga1, Itih3, Kap, Kctd14, Klf10, Klf15, Klk1, Lama3, Lamc1, Lamc2, Ldb2, Lims2, Lmcd1, LOC103691735, LOC100912470, Lypd8l1, Serpina3l, C13h1orf116, LOC687839,
Lpal2, Prp2l2, Lyve1, Maff, Mal, Map3k12, Mars2, Mbp, Mcpt10, Mcpt8, Mcpt8l2, Mcpt9, Mgat4a, Mgp, Mia, Mlip, Mme, Mmp8, Mobp, Moxd1, Mpz, Mrc1, Mt2, Mthfd1l, Mthfd2,
Myrip, Ncam2, Ndrg1, Nectin3, Nfe2, Nid2, Npl, Npy1r, Nqo1, Nr1d2, Nt5dc2, Or7a38c, Osgin1, Palmd, Pcdh18, Penk, Per2, Phlda1, Pinlyp, Pip, Pitx2, Plp1, Pmp22, Ppargc1a, Ppp1r12a,
Ppp2r2a, Prg2, Np4, Prx, Psat1, Pthlh, Pvr, Pycr1, Qsox1, Rab1b, Rab26, Rasd2, Raver2, Rd3l, Rgcc, Ecrg4, Glal, Inhca, Nexmif, Rnd1, S100a8, S100b, Serpinb2, Sgk1, Sh3rf1,
Slc19a2, Slc1a4, Slc20a1, Slc24a4, Slc25a15, Slc25a30, Slc26a1, Slc34a2, Slc37a2, Slc39a8, Slc40a1, Slc7a11, Slurp1, Smpdl3b, Sox10, Sox18, Sparcl1, Sprr1b, Spt1, Srxn1, Sult1a1, Susd2, Tagln, Tcfl5, Tef,
Tf, Tfap2c, Tfpi2, Tfrc, Tgfb2, Timp3, Tinagl1, Tmem37, Tnfrsf11b, Tnfrsf12a, Tnmd, Tpd52l1, Trim16, Trim54, Tsc22d3, Tsku, Tspan4, Ttyh2, Usp2, Vwf, Wee1, Wnt5a

Down-regulated or lower (353):
Tnnc2, Odad4, Hps6, Il2rg, Myh8, Rhoh, Apobec1, Gsg1, Ca8, Gimap5, Cxcl6, Mx1, Mab21l4, Tcf7, Fads2b, Neurl3, Chrna9, Upp1, Tnnt3, S100a7a, Inava, Fa2h, Ckmt2, Pou2af3, Calml5,
Casp1, Mmp3, Mnda, LOC500013, LOC691600, Rbp1, Zc2hc1a, Sprr3, Lat, Cav3, Fxyd4, Il1b, Mybpc2, Ass1, Ms4a1, Il1a, Capn13, Spink5, Cxcl10, P2ry10, Myl11, Rnase1, Cd46, Dnase1l3, Fcmr,
Ccl20, Irak2, Cd247, Acap1, Tmem273, Sack1d, Zbp1, Gcnt1, B3gnt5, Btbd16, Art2b, Arhgap15, Spdef, Pdzph1, Sting1, Myoz1, Oas1a, Pla2g4a, Cxcr2, Coxfa4l3, Ifit3, RT1-Db1, Mfap5, Gbp4, Casq1,
Cd3e, Serpinb10, Cxcl1, Lca5, Igg-2a, RGD1311300, Crct1, Xcl1, C18h5orf46, Fam227a, Actn3, Lce3fl1, Lpxn, Nccrp1, Epha5, Fhad1, Mxd1, Krtap13-2, Evi2a, Ercc5, Alox12, Krt12, Il1r2, Ptprcap, Klk8,
Rwdd2a, Dmkn, Padi1, Galnt6, Gpr149, Slfn3, Cd40, Rtp4, RGD1565629, Psmb9, C20h6orf15, Ripply1, Trim14, Bmal1, Csf3, Myom2, Gsta5, Krt4, Obp2b, Ubd, Cldn22, Slc39a4, Stfa3, Clca1, Myot,
Scel, Krt6c, Irf8, Cxcl2, LOC100912383, Dnah7, LOC691289, Cartpt, Plek, Cd79b, Fam3b, Reg3g, Lgals7, Ppp2r2b, Nfkbia, Eno3, Ncf4, Gimap7, Ebi3, Ankrd44, Atp2a1, LOC100363606, Asgr1, Defb1, Ccl4,
Uts2r, Bcl2a1, Cox6a2, Tfcp2l1, Tpm2, Mvd, Npas2, Acsm1, Arhgap9, Defb4, Engase, Slc38a4, Sdcbp2, Myh2, Cwh43, Vit, Tbc1d10c, Muc5ac, Tcea3, Klrd1, Batf, Sit1, Cxcr4, Pitx1, Cldn2,
Fam25a, Tnni2, Myl1, Cd83, Rbp2, Abcg3l4, Tmem171, Krt13, Sash3, LOC290071, Ighg1, Coro1a, Tmprss11d, Ltb, Prss27, Nkain3, Dhrs9, Cd69, Upk3bl1, Isg15, Rab19, Txnip, Crym, Muc4, Plac8,
Glrx, Rnase3, Slpi, Meox2, Ckm, Acat2, Bst1, Casp8, Gjb6, Hopx, Aacs, C16h10orf53, Tcap, Sult1c2al1, Lsp1, Nrgn, Lilrb4, Fgfbp1, Pik3c2g, Or8g23, Serpinb6b, Duox2, Ccr1, Krt10, Cfb,
Gimap4, Fat2, Lck, Cd53, Tpm1, Zc3h12a, Nemp2, Wfdc21, Klk10, Slc45a3, Ifit2, Mb, Clca2, Csf3r, Hcst, Septin1, Igsf6, Gstm5l, Acta1, Lgals3bp, Asprv1, Ccdc30, Ccrl2, Prph, Dusp2,
Clca4, Samhd1, Hpgds, Hs3st6, Rac2, Pdlim2, Nox1, Il1rn, Hjv, Birc3, LOC688261, Cxcl13, Ang, Cd3d, Cfap100, Dlx1, Asgr2, Klhl41, Ly6c, Cst7, Cd5, Ifi44l, Gna14, Saal1, Septin6,
Vav3, Fcgbp, Fcgr2b, Mef2b, Igd, Cyp26a1, Olr1271, Chodl, Pbsn, Pou2af1, Pced1b, Iapp, Osgin2, Krtdap, Lratd1, Prss22, Tlr2, Rsad2, Acsbg1, RT1-Bb, Abi3bp, Sln, Prss30, Cda, Fam3d,
Hmgcs1, Bpifb4, Ddit4, Icos, Tafa4, Bpifb6, Tcrb, Cmah, GPR115, Ooep, Clca4l, Plet1, Gpr15lg, Pycard, Lgi1, Fabp4, Cd37, Ripor2, Ifgga2l1, Tor4a, Samd9, Ccl3, Them5, Igh-6, Calhm6,
Arg1, Cox8b, Phf11, Ptprn2, Sval2, Slc22a5, Pfkfb4, Foxe1, Muc13, Cxcl11, Pik3ap1, Zfp474, Rgs1, Or10g1b, Ctse, Pgam2, Prss32, Ccr6, S100a5, Cdhr4, Ptprc, Sell, Smim24, Wfdc5, Diaph3,
Pvalb, Mybpc1, Atp8b1
